GSE189653,GSE203344 2 V 0 FLUOXETINE MOUSE
Mus musculus, Enrichr library RummaGEO DrugPerturbations 2025

Study: GSE189653, GSE203344
Set type: genes differentially expressed after treatment with a drug or compound
Resource: https://rummageo.com/

Up-regulated or higher (778):
6430548M08Rik, Aass, Abcf2, Abcg1, Abhd12b, Abhd14b, Ablim2, Acer2, Acot11, Acp6, Acrbp, Actr8, Adam33, Adamtsl4, Adamtsl5, Adcy9, Adi1, Adk, Adss1, Aff1, Ahcyl2, Ahnak, Aifm3, Ak4, Akain1,
Akap8l, Aktip, Aldh2, Aldoa, Aldoc, Alkbh5, Alox12b, Amacr, Amigo1, Amigo2, Ank1, Ankrd24, Ankrd33b, Ankrd35, Ankrd63, Anks3, Ankub1, Anxa11, Anxa5, Anxa7, Dao, Aopep, Aox1, Apod, Aqp6,
Arfgef2, Arhgap10, Arhgap32, Arhgef10, Arhgef17, Arhgef19, Arhgef25, Arhgef4, Arsg, Aspa, Aspg, Atg16l2, Atp10a, Atp6v1e1, Aurkaip1, Aven, B3galt5, Bag3, Baiap2, Banp, Bcar3, Bcl2l2, Bcl6, Bcl7b, Bhlhe40,
Bhlhe41, Bola3, Brms1, C1ql2, Ca14, Ca2, Cabp7, Calcoco1, Camk2a, Camk2n1, Camkk1, Cap2, Capn2, Carns1, Cbln3, Cbr3, Cbx7, Ccdc117, Ccdc136, Ccdc137, Ccdc149, Ccdc167, Ccdc28a, Ccdc92, Ccdc9b,
Ccer2, Cd52, Cd6, Cd82, Cd83, Cdk18, Cep76, Cfap65, Cfap99, Cgrrf1, Chchd7, Chdh, Chi3l1, Ciao1, Cideb, Cldn10, Clic6, Clmn, Clpb, Clu, Cmtm5, Cnnm1, Col27a1, Col6a1, Copg1,
Coq2, Coq8a, Cox14, Cox17, Cox5b, Cpe, Cpeb1, Cpne9, Cracdl, Crat, Crebl2, Cripto, Crocc, Crtam, Cry1, Cryab, Csf1, Csrp1, Ctnna3, Ctsb, Ctsz, Ctxn3, Ctxnd1, Cyb561d1, Cyb5d2,
Cyfip2, Cyp19a1, Cyp27a1, Cys1, Cytl1, Daam2, Dbndd2, Dcaf8, Dclk3, Dcun1d2, Ddit3, Ddn, Ddx23, Degs2, Derl3, Dexi, Dgkg, Dglucy, Dhrs7, Diaph1, Dkk3, Dlk1, Dnah1, Dnaja4, Dnajb1,
Dnajb2, Dnajc12, Dnajc15, Dnajc16, Dnase1l2, Dock5, Dok3, Gpt, Dpp7, Dstyk, Dusp14, Dusp28, E2f6, E4f1, Efcab12, Efemp1, Efhd1, Efhd2, Elac1, Elmo3, Eno2, Eno3, Eno4, Ensa, Hlf,
Epdr1, Ephx1, Epop, Epor, Eps8l2, Erbb3, Errfi1, Espn, Etnppl, Ets2, Etv3, Evc, Evc2, Exoc3l4, Ezh1, Fads6, Fah, Faim2, Fam107a, Fam234b, Fam53b, Fam76a, Fam78a, Fbxl16, Fbxo2,
Fbxo27, Fbxo33, Fbxo44, Fggy, Fhad1, Fkbp2, Flrt1, Flt3, Flywch1, Fmnl1, Fmo2, Fn3k, Fn3krp, Frmd6, Fth1, Fxyd3, Gabrd, Gad1, Gadd45a, Gadd45b, Galnt6, Rgs16, Gfod1, Ggact, Gjb1,
Gjb6, Gldc, Gls2, Glul, Gnb5, Gng11, Gng13, Gpat3, Gpld1, Gpnmb, Gpr108, Gpr146, Gpr37, Gpr83, Gpr88, Gprc5b, Grhpr, Gskip, Gstt1, Guk1, H1f2, H6pd, Habp4, Hagh, Hapln2,
Hapln4, HBE1, Hcrt, Hddc3, Hdhd5, Herpud1, Hes3, Hhatl, Hipk1, Hipk4, HLA-DQA1, Hpcal4, Hrh1, Hrh3, Hsd17b11, Hsf4, Hspa1a, Hspa2, Htatip2, Icmt, Icosl, Id4, Idh3b, Idua, Ier3,
Ier5, IFI27L2, Ifitm10, Ift172, Igfbp6, Igfn1, Il12a, Il17ra, Il17rb, Il33, Inafm2, Inpp4a, Inpp5a, Ip6k3, Iqsec3, Irf1, Irf3, Irf7, Isca1, Iscu, Itga10, Itgam, Itgb4, Itih3, Itm2b,
Itpka, Itpr1, Izumo4, Jade1, Jade2, Jaml, Josd2, Jph1, Kalrn, Kank2, Kazald1, Kcnab2, Kcnab3, Kcnb1, Kcnc1, Kcne2, Kcng4, Kcnh1, Kcnj12, Kcnj14, Kcnj9, Kcnk13, Kcnq2, Kcnt1, Kctd1,
Kctd2, Kctd9, Kif13b, Kif17, Mpp1, Kif5a, Kl, Klhdc7a, Klhdc7b, Klhl33, Klhl40, Krt80, Krt9, Lamp5, Laptm4b, Lats2, Ldb3, Ldhb, Ldhd, Lgals3bp, Lgi4, Lime1, Lpin1, Lrrc10b, Lrrc38,
Lrrc69, Ltk, Lzts3, Macrod1, Mamld1, Mansc1, Maob, Map2k1, Map3k4, Map4k2, Map7, Mapk11, Mapk12, Mapk4, Mapkapk3, Marf1, Mast3, Mat2b, Mcfd2, Me3, Med13l, Mei1, Metrnl, Mgme1, Mideas,
Mink1, Mllt6, Mlph, MMP23B, Mob2, Mocos, Mprip, Mpzl2, Mreg, Mroh5, Mroh7, Msrb2, Mta3, Mtarc2, Mtcl1, Mthfsd, Mtmr12, Mvp, Mxi1, Mycbpap, Myh7, Myh7b, Myh9, Myo15a, Myo1d,
N4bp1, Naaa, Nab2, Nacc2, Nagpa, Nat8l, Nat9, Ndrg1, Ndrg2, Nectin4, Nkx6-2, Nme3, Nmral1, Arc, Nos1ap, Npc1, Npr2, Nptx1, Nr1h3, Nrip2, Nrsn1, Nsf, Nsmce4a, Ntaq1, Ntn5,
Nudc, Nudt9, Numa1, Nxpe3, Ociad2, Odad4, Ogdhl, Ogfod1, Oprd1, Otof, Otud1, Otud7b, P4ha2, P4htm, Pacsin1, Pacsin2, Pacsin3, Pank4, Paqr5, Parp12, Parp3, Patj, Pcgf5, Pcnt, Pcnx2,
Pcolce2, Pcsk6, Pctp, Pdcd7, Pde1b, Pde8a, Pde8b, Pdk4, Pdlim1, Pdzd7, Peli3, Penk, Per2, Per3, Pex5l, Pfdn2, Pfkl, Pfkm, Pgap6, Pgbd5, Pgrmc2, Phkg1, Phlpp1, Phyh, Phyhd1,
Pi4ka, Pigz, Pik3ip1, Pink1, Pip4k2a, Pip4k2c, Pip5k1b, Pkd2l1, Pkm, Pak1, Pla2g2f, Plaat3, Plcxd1, Plec, Plekha3, Plekha6, Plekhb1, Plekhf1, Plekhg3, Plekhh1, Plekhm3, Plin3, Plin4, Plk5, Pls1,
Pmch, Pnpla7, Rbp4, Pop5, Pou6f1, Ppfibp2, Ppip5k1, Ppm1f, Ppp1r14a, Ppp1r16b, Ppp1r17, Ppp1r2, Ppp2r5a, Pptc7, Prag1, Prelp, Prg4, Prkar1a, Prkcd, Prlh, Prnp, Prodh, Proz, Prr13, Prr18,
Prr35, Prr5l, Prss53, Prxl2b, Psma1, Psmb8, Psmc5, Pstpip2, Ptch1, Ptgds, Ptk2b, Ptpn3, Pvalb, Pmp22, Pygm, Qdpr, Rab24, Rab26, Rab37, Rabepk, Rad51d, Ralbp1, Rapgef2, Rapgef4, Rasd2,
Rasgef1a, Rasgrf1, Rasl10a, Rassf2, Rcan2, Relt, Renbp, Retsat, Rgs14, Rgs8, Rhpn2, Rilpl1, Rims3, Rin1, Rmdn3, Rnf112, Rnf207, Rnf39, Snurf, Rnf7, Rnh1, Rom1, Rorc, Rpusd1, Rskr,
Rtl5, Rtn4rl1, Rufy1, Runx2, Ryr1, S100b, Cabp1, S1pr5, Safb2, Sap30l, Sart1, Sart3, Sbds, Scn1b, Scn2b, Scn4b, Scx, Sdc4, Sdf2l1, Sdf4, Sec14l2, Sec14l5, Selplg, Sema3b, Septin4,
Septin8, Serpina9, Sertad1, Sesn1, Sfi1, Sfrp5, Sft2d2, Sgsm1, Sh2d3c, Sh2d5, Sh3bgr, Sh3bp1, Sh3rf2, Sh3tc2, Sik3, Sipa1l1, Six4, Slain1, Slc16a11, Slc19a2, Slc23a3, Slc24a4, Slc25a33, Slc49a3, Slc4a11,
Slc4a5, Slc50a1, Slc6a4, Slc9a2, Smad3, Smad9, Smim44, Smoc2, Smpd4, Snrnp70, Sntb2, Snw1, Snx1, Snx11, Soat1, Socs5, Xdh, Sorl1, Sort1, Sowahb, Spag6, Spart, Specc1, Sptb, Sptbn5,
Sqor, Sqstm1, Srxn1, Stac2, Stard10, Stat6, Stk32c, Stx4a, Suclg1, Sugct, Sun2, Syf2, Syne3, Synj2, Synpo, Synpo2, Tacc1, Tanc1, Tapbpl, Tbc1d2, Tcea2, Tdrd7, Tef, Tesc, Tex52,
Tfcp2l1, Tgfb3, Thbd, Thbs4, Thrsp, Tincr, Tle6, Tm2d3, Tm6sf2, Tmbim1, Tmed4, Tmem106c, Tmem144, Tmem178, Tmem200b, Tmem25, Tmem278, Tmem63a, Tmem81, Tmod1, Tnfaip6, Tnfrsf25, Tnnt1, Tnnt2, Tomm34,
Tor3a, Tpd52l1, Tpi1, Tprg1l, Trh, Trim66, Trio, Trpm2, Tsnax, Tspo, Tspyl2, Ttc39a, Ttll10, Ttll11, Ttll3, Ttr, Tyro3, Uap1l1, Ubxn11, Uckl1, Ucp3, Unc13d, Upp2, Urod, Usp35,
Usp54, Vamp1, Vamp8, Vill, Vipr1, Vwa7, Wdr45, Wipf2, Wipf3, Wnt10a, Wrnip1, Xaf1, Xbp1, Xkr8, Xrcc2, Ypel3, Ypel4, Zbtb4, Zbtb40, Zbtb7a, Zc2hc1c, Zfhx3, Zfp296, Zfp692, Zfyve21,
Zfyve26, ZNF831, Znfx1

Down-regulated or lower (1033):
Gng2, Pdzrn3, Ehmt1, Rtl9, Me1, Cdc6, Vcan, Agk, Nfib, Ptprz1, Fam78b, Srgap2, Ppp2r2b, Adgrb3, Parpbp, Tshr, Mtch2, Ctps1, Ccna2, Lrrc8b, Tbck, Nusap1, Polr2d, Cdkl2, Il17rd,
Lcp2, Lmnb1, Ebf4, Nrxn1, Opn3, Fyn, Pax3, Pimreg, Cybrd1, Galr1, Nyap2, Pdzrn4, Srl, Nlrc3, Mpp2, Edaradd, Ppp2r2a, Vash2, Slc16a2, Pus7l, Mms22l, Reep5, Clmp, Stk32b, Tmem150c,
Dock11, Tekt2, Cwh43, Tbx18, Zbed4, Camk4, Slx4ip, Myh8, Pla2g4e, Epb41l2, Lmo3, Adamts17, Nckap1, Nhlh1, Haspin, Gp1bb, Trib2, Sox4, Pcdhac2, Hrk, Prkx, Pwp1, Gnb4, Reep1, Triobp,
Cdca3, Hmcn1, Apcdd1, Hapln3, Hmgn1, Aoc3, Erln, Fam3c, Myo16, Chst3, Wdr77, Slc43a3, Prmt8, Hivep2, Pigm, Isg20l2, Ankrd44, Smarce1, Kif21b, Gabrg3, Trpv6, Pfn4, Gpx7, Tk1, Klhl32,
Fbn1, Pcdha5, Slc40a1, Socs2, Pcdh12, Fignl1, Cep55, Tet1, Adcyap1, Ttk, Kctd5, Cemip, Cep68, Bgn, Cdca8, Cenpt, Apob, Cenph, Spata13, Pgcka1, Tgfb2, Zfp57, Elovl2, Pde3a, Depdc1a,
Tmem26, Mfap2, Cd276, Tex15, Acat1, Zfpm2, Sh3gl3, Snap29, Sinhcaf, Wdpcp, Foxm1, Nrg3, Tspan13, Esco2, Sox6, Plb1, Cxcr4, Pif1, Exo1, Dck, Ldlrad3, Abcc9, Nfia, Lipc, KIAA1549L,
Haus2, L1cam, Tram2, Cbfb, Agps, Zdhhc9, Nhlh2, Lrrc42, Pcdh18, Sestd1, Vcam1, Cd93, Stard7, Dhrs7c, Slc17a8, Nhsl1, Kif19a, Slco2a1, Inava, Gypc, Plod2, Apold1, Sapcd2, Ttc28, Tbata,
Gja5, Zfp422, Cyp4x1, Gap43, Kif3b, Rbak, Hsbp1, Barhl1, Smyd1, Kdelr3, Arhgap28, Ccnb1, Phtf2, Adamts12, Blmh, Tmod3, Tcaf2, B4galt6, Chrdl2, Hsd11b2, Eef1a1, Rnd3, Tmem100, Col6a3, Dcaf10,
Fabp7, Trim67, Tcf7l2, Kcnq1, Dlgap5, Chek2, Casp7, Lss, Prdm8, Pde4d, Cfc1, E2f7, Marcksl1, Kif15, Lefty2, Ncapg, Sox5, Dhfr, Galntl6, Sfr1, Pcgf3, Cdkn1a, Tmprss15, Raph1, Npnt,
Dvl3, Arhgdib, Nrep, Chrna3, Bmp4, Plpp5, Mtss1, Xpr1, Gpr26, Igf1, Pafah2, Cacna1b, Fn1, Lima1, Casp3, Shtn1, Top2a, Nav2, Samd8, Nln, Igsf10, Cd40, Fgf13, Fchsd2, H3-3B,
Dpf3, Slc35f2, Cemip2, Vsig2, Cdk2, Cpne8, Spast, Neurod1, Bzw2, Map4k4, Abi2, Lingo2, Dstn, Sfrp1, Depdc1b, Lox, Rnf2, Rad23b, Cdk1, Carmil1, Map1b, Ankle1, Ubap2l, Apex2, Zscan21,
Epha5, Matcap1, Tfap2c, Pcdh11x, Tnrc18, Epb41l4a, Ntn4, Ckap2l, Abitram, Tet3, Adgra3, Slc16a7, Frem2, Lrrtm4, Ark2c, Sntb1, Gpc3, Slc31a1, Cyp51, Rbl1, Rhoj, Frmd7, Rnf144a, Tmem131l, Fndc1,
Insyn2a, Hmmr, Slc35f1, Col8a1, Emid1, Idh1, Gnb1, Fxyd5, Col3a1, Tmem183a, Wdr1, Rag1, Grik1, Mybl2, Aspm, Zdhhc15, Ddx11, Usp43, Sp8, Col4a1, Ikzf4, Alg10, Pcgf2, Kpna2, Ect2,
Ptx3, B3gat2, Sema6a, Parp11, Filip1, Igsf3, Robo1, Aurkb, Gen1, Nav3, Kera, Pnma2, Srgap1, Astn1, Myo1b, Egflam, Kntc1, Sptlc2, Sema4g, Tmem252, Foxf2, Tgfb1i1, Scml4, Ppp3cb, Bach2,
S1pr3, Lgals9, Igfbpl1, Ticrr, Vps36, Pcdh17, Tead2, Mip, Dcc, Fam124a, Nsdhl, Nek10, Lhfpl2, Gsx1, Adam19, Eif4e2, Akt3, Tacc3, Cdh13, Creb3l1, Shisa3, Cdk4, Col4a5, Rassf10, Ccdc138,
St8sia2, Duoxa2, Fam167a, Rap2a, Adamts18, Nt5dc2, Abhd5, Ccnjl, Kdr, Stc1, Jazf1, Cdca7l, Zyg11b, Wnt5a, Syt16, Ednrb, Prcp, Hivep3, Myc, Kcnq3, Acr, Trim24, Frmd4a, Hmgb2, Palm3,
Sertad4, Fam81a, Tubb2a, Insm1, SGO2, Sstr1, Sh3yl1, Jpt2, Lpar2, Tmem254, Klf6, Srsf12, Plxna2, Raver2, Mef2c, Dcx, Cav1, Siah3, Klf8, Neurog2, Ncaph, Qtman, Meiosin, Snupn, Fstl1,
Ddias, Cd47, Ube2c, Zic4, Ybx2, Scmh1, Gpr173, Rell1, Arg2, Cpne4, Ets1, Ifi30, Ptpro, Scn3b, Ctnna2, Ackr1, Neil3, Gsk3b, Lama4, Sltm, Lypd6b, Elp4, Piezo2, Oxct1, Gas2l3,
Pdhx, Panx1, Slc25a17, Ntm, Cct6a, Pabpc1, Lancl2, Ccbe1, Sox11, Gdpd2, Jmjd4, Brinp3, Mex3a, Cyb5r3, Gabra5, Rnasel, Hmgcs2, Prss35, Hycc1, Foxn4, Ndc80, Nrip1, Nxph1, Sh3rf1, Gng12,
Nono, Cxadr, Magee2, Bace2, Amer1, Elavl3, Mapre1, Nes, Mcm6, C1qtnf6, Stx7, Lsm11, Isoc1, Zfp618, Mycl, Tpm4, Bzw1, Poc1b, Srr, Ppdpf, Shoc2, Clspn, Zic3, Aplnr, Irs4,
Igf2bp2, Smim10l2a, Rabif, Zic5, Rnf180, Nutf2, Cask, P2rx2, Prc1, Dera, Mfap4, Mpped2, Rnf214, Prr3, Gmeb1, Knl1, Gipr, Tcerg1l, Itga1, Traf3ip3, Abcd3, Nol4l, Med10, Elk3, Dr1,
Papln, Med19, Stradb, Tshz2, Col2a1, Macroh2a2, Cd9, Atoh1, Pbx1, Ptma, Tyms, Kif14, Dcbld2, Pabpc5, Rras2, Bcl2l11, Fam184b, Dbf4, Mcm10, KIF4A, Chl1, Nhs, Gyg1, Hmgb3, Kif2c,
Homer2, Uck2, Ncan, Lck, Ppfibp1, Fbxo5, Minar2, Dgkk, Mblac2, Ilf2, Ptger3, Dpysl5, Birc5, Dhx57, Syn3, Fam149a, Adamts5, Nkap, Cntn1, Eif4a1, Chodl, Igf2, Cdh5, Ifngr2, Isl1,
Nxpe4, Rcor2, Slco5a1, Tmprss7, Mmp25, Knop1, H3-3A, Msantd7, Azin1, Fat4, Nwd2, Slc6a6, Rad54l2, Oxtr, Lamc1, Mllt11, Prokr1, Faxc, Thsd1, Ung, Antxr2, Pigw, Chp2, Pdgfra, Lrfn5,
Zfp41, Dusp2, Gask1b, Cip2a, Slco1c1, Mki67, Cdh4, Lrp8, Slc39a8, Sh3bgrl, Mest, Dmrtb1, Smap1, Cdhr1, Flna, Sh3rf3, Egfr, Ccnd2, Kcp, Lzic, Adamts7, Tes, Dok5, Myadm, Marcks,
Tfpi, Lhfpl3, Palmd, Zfand2a, Adamts8, Zfp90, Nr2f2, Armc10, Il23a, Rala, Nkain3, Erh, St6gal2, Ralgps2, Mastl, ZNF558, Eme1, Ybx1, Sqle, Il2rg, Frrs1, Slc16a14, Znrf2, Col9a1, Grin3a,
Dnmt3a, Srpk1, Uhrf1, Reep3, Ube2d1, Bcl6b, Myo5b, E2f8, Sox7, Fam163b, Tmem91, Rad51ap1, Pcdh19, Ecscr, Srd5a1, Ncam1, Pbk, Emp2, Sla, Erg, Bloc1s6, Itpr2, Ptn, Ybx3, Swap70,
Pth2r, Prokr2, Ddr2, Zic1, Trpc5, Rbm3, Melk, Pcdha12, Cdca2, Iqgap3, Chml, Pycr1, Col26a1, Postn, Sgo1, Lca5, Tcfl5, Tmem35a, Rab10, Sh3d19, Sncaip, Lhx6, Pcdha3, Rgs5, Zbtb18,
Asxl3, Tfap2d, Cd200, Slc16a1, Nos2, Atxn7l3b, L3mbtl1, Map2k6, Mfap3, Arl16, Prr11, Barx2, Calu, Mkrn3, Pole, Csmd2, Slc6a15, Msantd3, Rimklb, Col15a1, Ash2l, Dact1, Nid1, Sulf2, Higd1b,
Ccdc80, Glra2, Armc2, Kif20a, Troap, Igsf1, Dnmt3b, Pcdha2, Atg12, Fbn2, Dmrta1, Mapk1ip1l, Kif23, Klf7, Tmem18, Etv6, Neo1, Lamb1, Ndnf, Hmgcs1, Fmo1, Ccni, Thsd4, Spats2l, Nit2,
Kcnip1, Spc25, Tenm2, Pgm2l1, Ccnb3, Tnr, Tenm3, Bub1, Aurka, Dyrk2, Fblim1, F2r, Niban1, Sox12, Kif20b, Hs6st3, Pkmyt1, Traf3, Pcdha9, Zfp488, Cdo1, Nnmt, Dpysl3, Tmem169, Zpbp,
Tpgs2, Dclk1, Ccdc177, Espl1, Cracd, Dsc1, Rcn1, Cdc25c, Zfp821, Col24a1, Ddah1, Celf3, Pcdh10, Tunar, Tmem178b, Hapln1, Fbxl7, Cilk1, Dlx1, Erc1, Gpr21, Sephs1, Dach2, Atp10b, Nav1, Cacng4,
Ezh2, Meox1, Brca1, Mcm3, Ccdc85a, Slc30a10, Cenpa, Ssh2, Cfl2, Tdg, Nlgn3, Grin2b, Arf4, Cenpf, Tmem117, Kif2a, Inpp5f, Barhl2, Angptl4, Trpa1, Fxyd7, Lcorl, Stmn2, Calcr, Lratd2,
Layn, Map3k1, Rbm12, Lrrc3, Gpc2, Alg14, Plppr5, Slc17a3, Fanca, Minar1, L3mbtl4, Zbtb10, Tnc, R3hdml, Tspan18, Trip13, Ska3, Nexmif, Hs3st2, Snx7, Peli2, Robo2, Lrrc55, Ckap2, Nop56,
Casp8, Ccnyl1, Ednra, Grip1, Rhobtb1, Reep4, Mpzl1, B3glct, Rflnb, Shcbp1, Dsn1, Prep, Ccdc28b, Eif4g2, Tpk1, Hrc, Frmd3, Ammecr1, Shroom2, Itgb1, Idi1, Draxin, Egfl6, Plppr1, Thsd7b,
Usp6nl, Nova1, Gpr17, Cdkn2c, Pax6, Rassf9, Ildr2, Rnf122, Vil1, Adam12, Olig2, Cdk6, Tpm3, Pcyt1b, Stag3, Basp1, Cenpe, Gjd3, Pappa2, Sh3glb1, Bend3, Mapkbp1, Prdm1, Gpihbp1, Zfp697,
Mmrn1, Sema5b, Nckap5, Cdh6, Plk1, Xkr4, Ppic, Cpsf2, Slc38a5, Mis18bp1, Kif11, Slc25a4, Gjd2, Tpx2, Kif26a, Slc22a3, Tmem182, Slc7a3, Slc7a1, Marchf1, Arpc1b, Elovl4, Cntn5, Arrdc4, Casp2, Peli1,
Amz2, Clec14a, Ccnb2, Gtse1, Rrm2, Ido2, Tbc1d10c, Desi2, Dcakd, Ly75, Shisal1, Marchf4, Diaph3, Hmgn2, Sfrp2, Kcnk10, Eif2b1, Pcdhac1, Gda, Plp2, Cnrip1, Cenpi, Col4a2, Npas3, Zdhhc2,
Pitpnc1, Satb2, Wif1, Nasp, Arhgap11a, Ide, Hacd1, Tmem210, Sfxn1, Bex4, Rad54l, Zfp46, Zfp354c, Zbtb34, Mc5r, Opcml, Hmgcr, Ppp1r14c, Gng4, Cd24a, Eps8, Casr, Epb41l5, Knstrn, Bdh1,
Tnfrsf19, Slc35b1, Septin3, Ppp3cc, Reln, Mtpn, Prmt6, Cdca7, Ctsl, Nuf2, Dll4, Tagln2, Nectin3, Hs3st5, Ppp2ca, Akap7, Cdc20, Pclaf, Hs2st1, Cntnap3, Dab2, Parp8, Arpc5, Parp6, Vangl2,
Fkbp1b, Cep78, Zfp518b, Adamts9, Runx1t1, Tab2, Aldh1a3, Cyria, Klhl5, Nid2, Lpl, Ulbp1, Klhl14, Nras, Enpp6, Apc, Snx4, Prkar2b, Tshz1, Afap1, Col22a1, Kif18b, Tspan6, Sema5a, Hpse2,
Has3, Klhl23, Mybpc3, Pkia, Cdh8, Slc26a9
